# Ligustrazine_NCI-H460

Organism: Homo sapiens
Source: Harmonizome dataset Tahoe Therapeutics Tahoe 100M Perturbation Atlas
Set type: drug perturbation
Association: gene-drug perturbation associations by differential expression of gene following drug perturbation
Measurement: gene expression by RNA-seq

Ligustrazine perturbation in NCI-H460 cell line (Tahoe Therapeutics)

Increased expression (100):
EFNA5, NAMPT, CDH11, ASPH, TRIO, HSP90AB1, CXCL8, HNRNPU, CRIM1, TFPI2, NPM1, GDA, TXNRD1, NEK7, HSPD1, MDM2, GRAMD1B, HNRNPA2B1, LIMCH1, OGA, GBE1, TM4SF1, RTN4, CENPF, PDE10A,
PSD3, TNPO1, DST, SFPQ, GPRC5A, CTSC, TGFBR1, HSP90AA1, MYOF, EPB41L3, PLCB4, CARD16, ITGB1, KYNU, BDNF, ENAH, SET, LUC7L3, ZNF292, ARHGAP29, IGF2BP3, SAMD4A, DNAJC5, ANLN, NRCAM,
NBAS, WDR43, ANKRD36, AGFG1, TOP2A, ASPM, NAP1L1, MKI67, ATP13A3, SERBP1, EEF1A1, BCAR3, LUC7L2, RBM39, SPTBN1, ZFC3H1, ELL2, MTR, MFF, PUM2, CKAP5, CDC42BPA, GPAT3, FLNB, EGLN1,
ANKRD28, HIF1A, DCBLD2, COL8A1, UTY, AHNAK, CTNNA1, BTAF1, LAMC1, PNN, CUL3, KIF5B, METTL15, BRWD3, BZW1, KMT2C, TNIP1, TPM3, SP3, CDC73, RUNX1, NGLY1, NIPBL, PSME4, WRN

Decreased expression (100):
- CD55 (CD55 molecule (Cromer blood group))
- FN1 (fibronectin 1)
- GAPDH (glyceraldehyde-3-phosphate dehydrogenase)
- TMSB10 (thymosin beta 10)
- VIM (vimentin)
- PDE4D (phosphodiesterase 4D)
- RPS6 (ribosomal protein S6)
- FTL (ferritin light chain)
- PDE3A (phosphodiesterase 3A)
- DPP10 (dipeptidyl peptidase like 10)
- RPL37A (ribosomal protein L37a)
- TPT1 (tumor protein, translationally-controlled 1)
- P3H2 (prolyl 3-hydroxylase 2)
- RPS19 (ribosomal protein S19)
- RPLP1 (ribosomal protein lateral stalk subunit P1)
- RPL35A (ribosomal protein L35a)
- HLA-A (major histocompatibility complex, class I, A)
- RPS3 (ribosomal protein S3)
- IGFBP3 (insulin like growth factor binding protein 3)
- RPL31 (ribosomal protein L31)
- RPS23 (ribosomal protein S23)
- B2M (beta-2-microglobulin)
- HLA-B (major histocompatibility complex, class I, B)
- EGR1 (early growth response 1)
- NDRG1 (N-myc downstream regulated 1)
- CDH13 (cadherin 13)
- ABL2 (ABL proto-oncogene 2, non-receptor tyrosine kinase)
- RPS12 (ribosomal protein S12)
- MAP7 (microtubule associated protein 7)
- HSP90B1 (heat shock protein 90 beta family member 1)
- P4HB (prolyl 4-hydroxylase subunit beta)
- RPL19 (ribosomal protein L19)
- PTMA (prothymosin alpha)
- WARS1 (tryptophanyl-tRNA synthetase 1)
- RPS8 (ribosomal protein S8)
- RPL37 (ribosomal protein L37)
- WSB1 (WD repeat and SOCS box containing 1)
- PITPNC1 (phosphatidylinositol transfer protein cytoplasmic 1)
- RPL9 (ribosomal protein L9)
- BASP1 (brain abundant membrane attached signal protein 1)
- RPL36 (ribosomal protein L36)
- RPS29 (ribosomal protein S29)
- NALF1 (NALCN channel auxiliary factor 1)
- DHRSX (dehydrogenase/reductase X-linked)
- IL6 (interleukin 6)
- UBC (ubiquitin C)
- NR4A2 (nuclear receptor subfamily 4 group A member 2)
- RPS14 (ribosomal protein S14)
- S100A6 (S100 calcium binding protein A6)
- FNDC3A (fibronectin type III domain containing 3A)
- SOX4 (SRY-box transcription factor 4)
- HERC4 (HECT and RLD domain containing E3 ubiquitin protein ligase 4)
- RPL7A (ribosomal protein L7a)
- MCL1 (MCL1 apoptosis regulator, BCL2 family member)
- PKM (pyruvate kinase M1/2)
- AUTS2 (activator of transcription and developmental regulator AUTS2)
- ZC3HAV1 (zinc finger CCCH-type containing, antiviral 1)
- RPS13 (ribosomal protein S13)
- LAMA5 (laminin subunit alpha 5)
- RPL12 (ribosomal protein L12)
- RPS27 (ribosomal protein S27)
- SLC38A2 (solute carrier family 38 member 2)
- PLCB1 (phospholipase C beta 1)
- PRKN (parkin RBR E3 ubiquitin protein ligase)
- LSAMP (limbic system associated membrane protein)
- RPL36A (ribosomal protein L36a)
- RPS4X (ribosomal protein S4 X-linked)
- ACTG1 (actin gamma 1)
- IFIH1 (interferon induced with helicase C domain 1)
- LMNA (lamin A/C)
- RPS27A (ribosomal protein S27a)
- RPS25 (ribosomal protein S25)
- PM20D1 (peptidase M20 domain containing 1)
- TNFAIP3 (TNF alpha induced protein 3)
- RPLP2 (ribosomal protein lateral stalk subunit P2)
- OASL (2'-5'-oligoadenylate synthetase like)
- RACK1 (receptor for activated C kinase 1)
- TIMP1 (TIMP metallopeptidase inhibitor 1)
- RABGEF1 (RAB guanine nucleotide exchange factor 1)
- FTH1 (ferritin heavy chain 1)
- PHLDA1 (pleckstrin homology like domain family A member 1)
- CUX1 (cut like homeobox 1)
- CTSL (cathepsin L)
- RPS16 (ribosomal protein S16)
- CHL1 (cell adhesion molecule L1 like)
- MT2A (metallothionein 2A)
- RPL35 (ribosomal protein L35)
- AGTPBP1 (ATP/GTP binding carboxypeptidase 1)
- ENO2 (enolase 2)
- STC1 (stanniocalcin 1)
- RPL32 (ribosomal protein L32)
- NR4A3 (nuclear receptor subfamily 4 group A member 3)
- S100A10 (S100 calcium binding protein A10)
- TTC28 (tetratricopeptide repeat domain 28)
- CITED2 (Cbp/p300 interacting transactivator with ED-rich tail 2)
- RPL26 (ribosomal protein L26)
- RPL34 (ribosomal protein L34)
- ADGRD1 (adhesion G protein-coupled receptor D1)
- ERC2 (ELKS/RAB6-interacting/CAST family member 2)
- RPL13A (ribosomal protein L13a)
